Organism: Rattus norvegicus
Source: Enrichr library DrugMatrix
Set type: genes differentially expressed in rat or human cells and tissues after a compound
Resource: https://ntp.niehs.nih.gov/drugmatrix/

Up-regulated or higher (316):
Reep6, Ndufs2, Lgals8, Cmc1, Maob, Lyplal1, Fads1, Dpyd, Osgin1, Stap2, Rps10, Psma6, Bcap31, Selenow, Bsg, Ctbs, Txndc12, Btf3l4, Tmed7, Ndufb11, Serp1, Tmem50a, Ola1, Pdcd6ip, Tmem256,
Tpt1, Rpl32, Clta, Pcca, Nqo1, Hsd17b2, Fmc1, Cox7b, Cyp2c11, Pfdn5, Selenoh, Myh9, Lrp11, Rnf139, Slco2b1, Ciao2a, Rpl6, Gamt, Plaat3, Sod1, Nedd8, Glrx3, Usp3, RGD1561181, Mrpl18,
Atp5pb, Cmbl, Mrps33, Prdx1, Nrep, Nnt, Cept1, Dlat, Tbce, Cbs, Dusp3, Cth, Sod2, Ptcd3, Comt, Calm2, Timm10b, Eif4a1, Timm8a1, Mdh2, Chchd3, Cd302, Prelid1, Acly, Rab11a,
Prdx2, UGT1A6, Plpbp, Sephs2, Rpsa, Slc25a3, Atp5mf, Cmpk1, Tmed2, Sub1, Pnpt1, SULT1C1, Yars1, Zc3h15-ps3, Sec11c, Rnls, Agxt2, Akr1d1, Cyp2c6, Auh, Cyp2a2, Cyp3a18, Gsr, Memo1, P4hb,
Bkgd, Cdh1, Fmo5, Nifk, Chpt1, Tmem254, LOC120101643, Serpina10, RGD1565157, Il1rap, Erlin1, Kmt2b, Snrnp25, Polr2g, Nipsnap1, Pon2, Ddc, Jade1, Me1, Nudt7, Atp5po, As3mt, Arl6ip5, Clns1a, Rmi1,
Irak1, Jtb, Psmb3, Cct2, Ctsc, Stard10, Rps3a, Tspan12, Pdia4, Rab38, C18h18orf32, Abcb11, Pbld1, Cpb2, Tmem205, Rps8, Dus1l, Gstm1, Gsta3, Trappc13, Tmem97, Gchfr, Nek7, C4bpb, Mgst1, Ppp4r3a,
Mbl1, Hsd17b6, Commd6, Ndufb8, Cisd1, Csnk1d, Nt5e, Gnpnat1, Mbp, Macroh2a1, Ugt2b15, Mrpl53, Apoa1, Urod, Tm4sf4, Fmo3, Icam1, RGD1564906, Apoa5, Ftcd, Pts, Mrpl15, Usp18, Sec23b, Ephx1,
Psmb7, Rpl23, Nme2, Rida, G3bp2, Bet1, Elp2, Bpnt1, Phb2, Hnrnpm, Srsf5, Tmem14c, Dstn, Trappc6a, Lipc, Uqcrh, Pop5, Cyb5a, Arap1, Nae1, Bola3, Atp5mc2, Slc10a1, Ahcy, Babam2,
Snrpel1, Lactb2, Mrpl14, Rack1, Rps6, Apoe, Akr1c14, Rab5if, Mpc1, Timm10, Vkorc1, Mrpl17, Rpl13a, Ndufv2, Abcc2, Timm23, Lypla1, Fabp1, Fgb, Fth1, Rbis, Tbca, C1h11orf58, Pdia3, Bri3,
Sult2a1, Spp2, Plin3, Nsdhl, Cox5a, Rpl35a, Atp5mc1, Eif2s2, Serpina3c, Srd5a1, Asgr1, Rps7-ps20, Rps20, Baat, Tcp1, Mcee, Sdhd, Txn1, Selenop, Pgrmc1, Hikeshi, Dnajc15, Slc37a4, Rps5, G0s2,
Galnt11, Ang, Slc22a18, Slc29a1, Churc1, Psme1, RGD1309362, Cope, Ran, Sc5d, Gsta2, Ufsp2, Mrps7, Gclm, Rbbp7, Rpl29, Krcc1, Crot, Hacd2, Brk1, Eci3, Rps17, Hsd3b7, Orm1, Rps19,
Hspe1, S100a16, Vps25, C1qbp, Psma5, Gfm1, Ltap1, Tram1, Cyp3a23-3a1, Vps29, Fabp2, Hao2, Kdelr2, Apoa2, Nit2, Pgcka1, Derl1, Tpsb2, Cd14, Psma2, Hebp1, Hspb8, Hsd17b10, Lamtor1, Mal2,
Tmem223, G6pc1, Psmb4, Cltc, Atraid, Tm9sf2, Coq3, Fbxl5, Dnajc24, Rfk, Ndfip1, Selenof, Nfe2l2, Ostf1, Acat1

Down-regulated or lower (284):
Gadd45a, Ifrd1, Rpl39, Atp1b1, Mrps12, Ndufs7, Cyp2c22, Pnpla2, Prodh1, Azgp1, Popdc2, Taldo1, Shmt2, Parp16, Pxmp4, CES5, Erp29, Ghdc, Pmvk, Pdk4, Mrps5, Serbp1, Lman1, Mat1a, C1qc,
Med1, Ebpl, Slc6a13, Zfp354a, Cp, Hmgn1, Cideb, Cdh17, Gspt1, Psma4, Tacr1, Decr1, Pon1, Hadh, Abhd8, RT1-Da, Lamp2, Hbs1l, Acox1, Plpp3, Emc3, Zfp36l1, Tsc22d1, Adamts1, Mgmt,
Rpl12, Mpnd, Cdv3l1, Tmem150a, Ccs, Acox2, Klf6, C3, Ttc13, Ldha, Fads2, Larp4b, Slc38a2, Stat3, Son, Slc40a1, Gnb1, Isyna1, Clu, Ccdc47, Cavin3, Cyp1a2, Tagln2, Cib1, Kynu,
Fbxo9, Arl8b, Ndufa3, Serpina3n, Papss2, Nfib, Cd74, Isca2, Pecr, Amacr, Dnase1l3, Os9, Sigmar1, Alad, Gck, Slc22a1, Depp1, Stmn1, Abcc6, Irf9, Atp6v1c1, Ppp1r3c, Sdf2l1, Aifm1, Emc6,
Vegfa, Aldh3a2, Glul, Acadvl, Sdhb, Atp2b1, Pemt, Pigr, Sult1e1, Cnppd1, Echdc1, Cyp51, Tmem176a, Adi1, Grhpr, Plaa, Atp5mc3, Ccl6, Adipor2, Ttn, Glod5, Acadl, Abi1, Esd, Gc,
Pnrc1, Gbe1, Enc1, Vtn, Pxmp2, Copz1, Napa, Flna, Serping1, Serpina3m, Macrod1, Pgap6, Cox19, Insig2, Mrpl42, Acsl1, Akr1a1, Ctsh, Fabp7, Sar1b, LOC685548, Wbp2, Scarb1, Upb1, Coa5,
Slc6a12, Pck1, C1qa, Hacl1, Tln2, Haao, Atp5f1d, Asic3, Chka, Wbp1l, F10, Proc, Ctsl, Ltbp4, Mif, Immt, Selenbp1, Acaa1b, Eef2, Fcna, C13h1orf115, Slc25a25, Nupr1, Etf1, Hal,
Stac3, Marchf6, Col18a1, Eif5, Gnmt, Klf9, Slc38a4, Rbp1, LOC120102456, Clpx, Itih3, Sds, Tsku, Gckr, Adtrp, Dnpep, Sts, Zfhx4, Hmga2, Il6r, Ybx3, Psmd4, Cxxc5, Tst, Ubl4a,
Kctd6, Canx, Lhpp, Sparc, Jchain, Aspg, Perp, Ndufa5, RGD1563521, Diaph1, Fetub, Prph, Bckdhb, Mrpl43, Sert1, Abhd2, HSD3B, Mst1, Hrg, Ube2b, Hp, Mfsd2a, Rnase4, C9, Hmgcs1,
Ethe1, Nme1, Smad5, Polg2, Banf1, Map2k5, Adh1c, Apoc1, Msrb1, Rarres2, Ehhadh, Nudt4, Atf3, Ddx1, Acaa2, Cyp7a1, Cfap20, Btg2, Gda, Uox, Wfdc2, Herpud1, Cdkn1a, Prdx4, Pkig,
LOC679725, Lcat, Psmd3, Nlgn2, Copb2, Retsat, Cpt1a, Rps11, LOC100125365, Acta2, Ca3, Avpr1a, Gars1, Trappc1, Pah, Mogs, Mrpl16, Serpini2, Adora3, Gys2, A2m, Secisbp2l, Alas2, Pttg1ip, Ndufb10,
Ibsp, Eef1b2, Cyp2e1, Ldhal1, Polr2i, Fbp1, Cops6, Vps51, Nrbp2

Gene list: Dimenhydrinate-165 mg/kg in CMC-Rat-Liver-5d
